LJP005 HEPG2 24H-neratinib-0.12
Homo sapiens, Enrichr library LINCS L1000 Chem Pert

Set type: genes differentially expressed after treatment with a drug or compound
Resource: https://clue.io/

Up-regulated or higher (47):
- ADD3 (adducin 3)
- AKR1B10 (aldo-keto reductase family 1 member B10)
- AKR1C1 (aldo-keto reductase family 1 member C1)
- AKR1C2 (aldo-keto reductase family 1 member C2)
- ASNS (asparagine synthetase (glutamine-hydrolyzing))
- ATF4 (activating transcription factor 4)
- CBS (cystathionine beta-synthase)
- CERS6 (ceramide synthase 6)
- CES1 (carboxylesterase 1)
- CSTA (cystatin A)
- DDIT4 (DNA damage inducible transcript 4)
- DHRS2 (dehydrogenase/reductase 2)
- EIF4EBP1 (eukaryotic translation initiation factor 4E binding protein 1)
- FCGBP (Fc gamma binding protein)
- FERMT1 (FERM domain containing kindlin 1)
- GAGE3
- GPC3 (glypican 3)
- GPX2 (glutathione peroxidase 2)
- ISLR (immunoglobulin superfamily containing leucine rich repeat)
- JAG1 (jagged canonical Notch ligand 1)
- MTHFD2 (methylenetetrahydrofolate dehydrogenase (NADP+ dependent) 2, methenyltetrahydrofolate cyclohydrolase)
- MTSS1 (MTSS I-BAR domain containing 1)
- MYO10 (myosin X)
- PCK2 (phosphoenolpyruvate carboxykinase 2, mitochondrial)
- PEG3 (paternally expressed 3)
- PHGDH (phosphoglycerate dehydrogenase)
- PIEZO2 (piezo type mechanosensitive ion channel component 2)
- PTPRZ1 (protein tyrosine phosphatase receptor type Z1)
- RBP4 (retinol binding protein 4)
- RNASE1 (ribonuclease A family member 1, pancreatic)
- SEL1L3 (SEL1L family member 3)
- SELENOP (selenoprotein P)
- SERPINA1 (serpin family A member 1)
- SERPINA3 (serpin family A member 3)
- SH3TC1 (SH3 domain and tetratricopeptide repeats 1)
- SHMT2 (serine hydroxymethyltransferase 2)
- SLC7A1 (solute carrier family 7 member 1)
- SLC7A11 (solute carrier family 7 member 11)
- SOBP (sine oculis binding protein homolog)
- SPINK1 (serine peptidase inhibitor Kazal type 1)
- TF (transferrin)
- TMEM176A (transmembrane protein 176A)
- TMEM176B (transmembrane protein 176B)
- TRIB3 (tribbles pseudokinase 3)
- TXNIP (thioredoxin interacting protein)
- UGDH (UDP-glucose 6-dehydrogenase)
- XPOT (exportin for tRNA)

Down-regulated or lower (21):
IGFBP7 SELL MEF2C DHCR24 ALDH7A1 GJA1 SPARC CD24 MAB21L2 FHL1 TLE4 ELOVL5 STOM HOPX CD36 FGF13 NR3C1 MSMO1 HBB CCN1 CDH2
